# CPC010 PC3 6H-BRD-A18725729-10.0

Organism: Homo sapiens
Source: Enrichr library LINCS L1000 Chem Pert
Set type: genes differentially expressed after treatment with a drug or compound
Resource: https://clue.io/

Up-regulated or higher (83):
- ADGRG1 (adhesion G protein-coupled receptor G1)
- DICER1 (dicer 1, ribonuclease III)
- ARMC1 (armadillo repeat containing 1)
- TGM2 (transglutaminase 2)
- ISYNA1 (inositol-3-phosphate synthase 1)
- AFF1 (ALF transcription elongation factor 1)
- WASHC3 (WASH complex subunit 3)
- CENPC (centromere protein C)
- CAPN11 (calpain 11)
- ANKMY1 (ankyrin repeat and MYND domain containing 1)
- APOE (apolipoprotein E)
- CCR3 (C-C motif chemokine receptor 3)
- INTS9 (integrator complex subunit 9)
- ANKRA2 (ankyrin repeat family A member 2)
- ATG9A (autophagy related 9A)
- ATP1A1 (ATPase Na+/K+ transporting subunit alpha 1)
- NR0B2 (nuclear receptor subfamily 0 group B member 2)
- AASS (aminoadipate-semialdehyde synthase)
- CAPN10 (calpain 10)
- EDA (ectodysplasin A)
- VAV3 (vav guanine nucleotide exchange factor 3)
- XPNPEP2 (X-prolyl aminopeptidase 2)
- PTK2B (protein tyrosine kinase 2 beta)
- HSP90B1 (heat shock protein 90 beta family member 1)
- DNAI2 (dynein axonemal intermediate chain 2)
- APOC1 (apolipoprotein C1)
- POLR2I (RNA polymerase II subunit I)
- ABCA5 (ATP binding cassette subfamily A member 5)
- MELK (maternal embryonic leucine zipper kinase)
- NREP (neuronal regeneration related protein)
- PPP1R14B (protein phosphatase 1 regulatory inhibitor subunit 14B)
- DCAF11 (DDB1 and CUL4 associated factor 11)
- PPP2R5D (protein phosphatase 2 regulatory subunit B'delta)
- UBE2C (ubiquitin conjugating enzyme E2 C)
- CASP1 (caspase 1)
- CORO1A (coronin 1A)
- HSPH1 (heat shock protein family H (Hsp110) member 1)
- ARHGAP33 (Rho GTPase activating protein 33)
- EML3 (EMAP like 3)
- CARMIL1 (capping protein regulator and myosin 1 linker 1)
- ADH5 (alcohol dehydrogenase 5 (class III), chi polypeptide)
- HNF4G (hepatocyte nuclear factor 4 gamma)
- IGHM (immunoglobulin heavy constant mu)
- PHGDH (phosphoglycerate dehydrogenase)
- TMEM258 (transmembrane protein 258)
- NRP2 (neuropilin 2)
- IFNA2 (interferon alpha 2)
- AURKA (aurora kinase A)
- ING1 (inhibitor of growth family member 1)
- CNTN1 (contactin 1)
- HDC (histidine decarboxylase)
- CRY2 (cryptochrome circadian regulator 2)
- HOMER2 (homer scaffold protein 2)
- TAF4 (TATA-box binding protein associated factor 4)
- BSPRY (B-box and SPRY domain containing)
- DDX28 (DEAD-box helicase 28)
- CCL25 (C-C motif chemokine ligand 25)
- NUDT21 (nudix hydrolase 21)
- NCR1 (natural cytotoxicity triggering receptor 1)
- SMC1A (structural maintenance of chromosomes 1A)
- JPT2 (Jupiter microtubule associated homolog 2)
- ALDOB (aldolase, fructose-bisphosphate B)
- ARHGAP35 (Rho GTPase activating protein 35)
- EN1 (engrailed homeobox 1)
- PHKB (phosphorylase kinase regulatory subunit beta)
- NOTCH1 (notch receptor 1)
- NR0B1 (nuclear receptor subfamily 0 group B member 1)
- CREB3L1 (cAMP responsive element binding protein 3 like 1)
- IDUA (alpha-L-iduronidase)
- NPHP4 (nephrocystin 4)
- FN1 (fibronectin 1)
- AKAP8L (A-kinase anchoring protein 8 like)
- NPR2 (natriuretic peptide receptor 2)
- EHD1 (EH domain containing 1)
- KDM4A (lysine demethylase 4A)
- GLO1 (glyoxalase I)
- NOS3 (nitric oxide synthase 3)
- CLEC16A (C-type lectin domain containing 16A)
- IL17RC (interleukin 17 receptor C)
- ZNF586 (zinc finger protein 586)
- AGO2 (argonaute RISC catalytic component 2)
- CRTC3 (CREB regulated transcription coactivator 3)
- EMC7 (ER membrane protein complex subunit 7)

Down-regulated or lower (43):
B4GALT7 ISG20L2 CD47 ASB1 MSRA PSME2 HAMP ZNF862 COPB2 CALM1 SLC5A6 ERLIN1 LPCAT4 RADX AHCYL2 ELAC2 ALDH1A2 HCN2 COMT KIFBP RPS16 NPM1 EGFR OXCT1 BTN3A1
HROB BRD4 ATF1 HTR3A TMCO1 STAT5B DENR CLN3 CYLC1 LSR EBLN2 ARHGAP25 ALDH7A1 GATA2 CXCL2 C2CD2 PRUNE1 METRN
